Organism: Homo sapiens
Source: Harmonizome dataset LINCS L1000 CMAP Signatures of Differentially Expressed Genes for Small Molecules
Set type: small molecule perturbation
Association: gene-small molecule associations by differential expression of gene following small molecule perturbation
Measurement: gene expression by L1000 assay

Increased expression (125):
1060P11.3, ADA2, ADIRF, AEBP1, ALDH5A1, APOC1, AQP9, ATF3, BACE2, C3, C7, CANX, CASP7, CAV1, CAV2, CCK, CCL2, CCL20, CD47, CD69, CD93, CD99, CDH1, CFB, CHI3L1,
CLDN3, CLIC5, COL10A1, COL1A2, COL3A1, COL6A3, CRABP2, CSNK2B, CXCL10, CYP4B1, DCN, DHCR24, DKK3, DPYSL3, EGR1, EMP1, ESRP1, FILIP1L, FLT1, FN1, FOLR1, FOS, FRZB, FZD6, GASK1B,
GPM6A, H1-2, H2AC6, H2BC12L, H2BC21, H2BC5, HAMP, HGF, HLA-DQA1, HS2ST1, IER3, IFITM1, IFITM2, IFITM3, IGFBP2, ITM2A, ITM2C, KMO, KRT19, LAMA3, MAGEA3, MAN1A1, MAOB, MAPKAPK3, MEF2C,
MMP9, MT1M, NEBL, NELL2, NID2, NMU, NPTX2, NR2F1, ORM1, PCSK6, PDLIM1, PLAT, PLAU, PPFIBP1, PRSS16, PSMB2, PSPH, PTTG1IP, RARRES2, RUBCNL, S100A8, SCD, SCG2, SCNN1A, SERPINA1,
SERPINF1, SGCB, SH3BGRL, SKP1, SLC16A1, SLC27A6, SMYD3, SNX10, SOD2, SULF1, TAGLN, TDO2, THBS1, THBS2, THY1, TMEM176A, TMEM176B, TMSB15A, TNNC1, TPSAB1, TSPAN13, VTCN1, WASF1, WLS, ZFPM2

Decreased expression (136):
- FASTKD5 (FASTK mitochondrial RNA regulator 5)
- SLC61A1 (solute carrier family 61 member 1)
- VPS37B (VPS37B subunit of ESCRT-I)
- EED (embryonic ectoderm development)
- DDX10 (DEAD-box helicase 10)
- HMOX1 (heme oxygenase 1)
- VGLL4 (vestigial like family member 4)
- LPAR1 (lysophosphatidic acid receptor 1)
- SNX11 (sorting nexin 11)
- CRCT1 (cysteine rich C-terminal 1)
- PPFIBP2 (PPFIB scaffold protein 2)
- SASH1 (SAM and SH3 domain containing 1)
- SPATA2 (spermatogenesis associated 2)
- CHERP (calcium homeostasis endoplasmic reticulum protein)
- DCLRE1C (DNA cross-link repair 1C)
- MAPK6 (mitogen-activated protein kinase 6)
- IGFBP4 (insulin like growth factor binding protein 4)
- SCAF8 (SR-related CTD associated factor 8)
- ARHGAP12 (Rho GTPase activating protein 12)
- BLCAP (BLCAP apoptosis inducing factor)
- TMEM11 (transmembrane protein 11)
- LONP2 (lon peptidase 2, peroxisomal)
- HK1 (hexokinase 1)
- FOSL1 (FOS like 1, AP-1 transcription factor subunit)
- CCNF (cyclin F)
- NET1 (neuroepithelial cell transforming 1)
- WEE1 (WEE1 G2 checkpoint kinase)
- MARCKS (myristoylated alanine rich protein kinase C substrate)
- SACS (sacsin molecular chaperone)
- SRGN (serglycin)
- TLCD3A (TLC domain containing 3A)
- ALDH3A1 (aldehyde dehydrogenase 3 family member A1)
- IMP3 (IMP U3 small nucleolar ribonucleoprotein 3)
- EEIG1 (estrogen-induced osteoclastogenesis regulator 1)
- CCNA2 (cyclin A2)
- TBP (TATA-box binding protein)
- SLC7A1 (solute carrier family 7 member 1)
- FEN1 (flap structure-specific endonuclease 1)
- NGDN (neuroguidin)
- DDX28 (DEAD-box helicase 28)
- SMAD7 (SMAD family member 7)
- SPRR1A (small proline rich protein 1A)
- DUSP4 (dual specificity phosphatase 4)
- TLE1 (TLE family member 1, transcriptional corepressor)
- SMAD3 (SMAD family member 3)
- EHD1 (EH domain containing 1)
- EXOSC4 (exosome component 4)
- JMJD6 (jumonji domain containing 6, arginine demethylase and lysine hydroxylase)
- CEP350 (centrosomal protein 350)
- RPP38 (ribonuclease P/MRP subunit p38)
- RPRD2 (regulation of nuclear pre-mRNA domain containing 2)
- NOP16 (NOP16 nucleolar protein)
- ARID4B (AT-rich interaction domain 4B)
- TUBB4B (tubulin beta 4B class IVb)
- BAG5 (BAG cochaperone 5)
- RNMT (RNA guanine-7 methyltransferase)
- RIN2 (Ras and Rab interactor 2)
- MAP2K3 (mitogen-activated protein kinase kinase 3)
- WAC (WW domain containing adaptor with coiled-coil)
- TIPARP (TCDD inducible poly(ADP-ribose) polymerase)
- MID1 (midline 1)
- KRT7 (keratin 7)
- BASP1 (brain abundant membrane attached signal protein 1)
- TACC2 (transforming acidic coiled-coil containing protein 2)
- NUP62 (nucleoporin 62)
- CHMP6 (charged multivesicular body protein 6)
- CDK7 (cyclin dependent kinase 7)
- PDGFA (platelet derived growth factor subunit A)
- NUP98 (nucleoporin 98 and 96 precursor)
- DKK1 (dickkopf Wnt signaling pathway inhibitor 1)
- SFRP1 (secreted frizzled related protein 1)
- OXTR (oxytocin receptor)
- TIMM9 (translocase of inner mitochondrial membrane 9)
- EGFR (epidermal growth factor receptor)
- TSC22D2 (TSC22 domain family member 2)
- HSPH1 (heat shock protein family H (Hsp110) member 1)
- TSKU (tsukushi, small leucine rich proteoglycan)
- H2AX (H2A.X variant histone)
- NEDD9 (neural precursor cell expressed, developmentally down-regulated 9)
- ADO (2-aminoethanethiol dioxygenase)
- F5 (coagulation factor V)
- SPRY2 (sprouty RTK signaling antagonist 2)
- DNAJB1 (DnaJ heat shock protein family (Hsp40) member B1)
- KDM5B (lysine demethylase 5B)
- INTS5 (integrator complex subunit 5)
- CDCA4 (cell division cycle associated 4)
- CDC25A (cell division cycle 25A)
- ABL1 (ABL proto-oncogene 1, non-receptor tyrosine kinase)
- PTX3 (pentraxin 3)
- CBR3 (carbonyl reductase 3)
- KAT6A (lysine acetyltransferase 6A)
- RRS1 (regulator of ribosome synthesis 1)
- TNPO1 (transportin 1)
- CENPF (centromere protein F)
- CEBPA (CCAAT enhancer binding protein alpha)
- WIPF2 (WAS/WASL interacting protein family member 2)
- CDC25B (cell division cycle 25B)
- KMT5B (lysine methyltransferase 5B)
- KEAP1 (kelch like ECH associated protein 1)
- USP1 (ubiquitin specific peptidase 1)
- UPK1B (uroplakin 1B)
- TRIM32 (tripartite motif containing 32)
- ZCCHC2 (zinc finger CCHC-type containing 2)
- AURKA (aurora kinase A)
- DBF4 (DBF4-CDC7 kinase regulatory subunit)
- TTF1 (transcription termination factor 1)
- GRWD1 (glutamate rich WD repeat containing 1)
- PPIF (peptidylprolyl isomerase F)
- ARL4A (ARF like GTPase 4A)
- PATZ1 (POZ/BTB and AT hook containing zinc finger 1)
- SETD5 (SET domain containing 5)
- KYNU (kynureninase)
- CCNE1 (cyclin E1)
- BAG3 (BAG cochaperone 3)
- RRAGD (Ras related GTP binding D)
- TXLNA (taxilin alpha)
- SLC19A2 (solute carrier family 19 member 2)
- SERTAD2 (SERTA domain containing 2)
- NXT1 (nuclear transport factor 2 like export factor 1)
- RRP12 (ribosomal RNA processing 12 homolog)
- PLK1 (polo like kinase 1)
- NRG1 (neuregulin 1)
- ASF1A (anti-silencing function 1A histone chaperone)
- TESC (tescalcin)
- JADE1 (jade family PHD finger 1)
- SUV39H1 (SUV39H1 histone lysine methyltransferase)
- JADE2 (jade family PHD finger 2)
- EFHD2 (EF-hand domain family member D2)
- ZCCHC8 (zinc finger CCHC-type containing 8)
- FOXO3 (forkhead box O3)
- AUTS2 (activator of transcription and developmental regulator AUTS2)
- RAD9A (RAD9 checkpoint clamp component A)
- BRPF1 (bromodomain and PHD finger containing 1)
- EIF5 (eukaryotic translation initiation factor 5)
- NRIP1 (nuclear receptor interacting protein 1)
- MRPS2 (mitochondrial ribosomal protein S2)

Set: BRD-K92158425_N-((5-chloro-1H-benzo[d]imidazol-2-yl)methyl)-2-morpholino-9-(thiophen-3-yl)-9H-purin-6-amine_A549_6.0_h_10.0_um
